Organism: Homo sapiens
Source: Harmonizome dataset LINCS L1000 CMAP Signatures of Differentially Expressed Genes for Small Molecules
Set type: small molecule perturbation
Association: gene-small molecule associations by differential expression of gene following small molecule perturbation
Measurement: gene expression by L1000 assay

Increased expression (34):
1060P11.3, BAZ2B, CCN1, CDC20, EGR1, EPHB2, IGFBP7, IRF8, LAP3, LAPTM4B, LCN2, LMO2, LSS, MARCKSL1, MS4A6A, MT1E, MT1F, MT1H, MT1M, PCGF2, PLAAT3, PRDX2, PROM1, PTCH1, RHOBTB3,
S100A12, SLC7A11, SPARC, TFF1, TIMP1, TOX3, VCAN, ZBTB20, ZMYND8

Decreased expression (48):
ADAMTS1, AP3M2, PRKCI, CYP1B1, ADGRL2, UBE2C, CDK2, B4GALT5, GLS, MBP, EFNA1, CTSK, CDH1, TMED10, HSPA1A, HLA-DQB1, ROBO1, CDK1, DSP, EMP1, PBX1, TFAP2A, MYBPC1, HLA-DQA1, AKR1B10,
TOP2A, ANK3, GUCY1A1, TOMM70, HPGD, KRT19, TFPI2, TACSTD2, ESR1, MOXD1, TIMM17B, MSMB, CA12, LUM, MME, RPS4Y1, TFRC, ELF3, RGS2, SULF1, VIM, SINHCAF, MYO1B

Set: BRD-K54256913_MK-1775_HT29_24_h_1.11_um
